Organism: Rattus norvegicus
Source: Enrichr library DrugMatrix
Set type: genes differentially expressed in rat or human cells and tissues after a compound
Resource: https://ntp.niehs.nih.gov/drugmatrix/

Up-regulated or higher (291):
Ube2r2, Acsm2, Cblb, Pcmtd2, Spp2, Pcbp1, Idi1, Mrpl43, Tsen34, Akr7a3, Man2a1, Gbe1, Lamtor2, Acaa2, Llph-ps1, Chchd3, Aldh6a1, Mrps35, Gda, Tmem263, Cyp51, Zeb1, Znrf1, Rnase4, Erlec1,
Dapk1, Ndufa3, Scn4a, Rps8, Tsku, Araf, Cisd1, Daam1, Kank1, Gars1, Clpx, Aadat, Sppl2a, Ikzf5, Klf9, Diaph1, Prph, Lamp1, HSD3B, Mgat3, Atp6v0b, Ube2g2, Kmt2b, Fam162a, Cfl1,
Cavin3, LOC685548, Mmp2, Psma4, Cpne3, Clta, Psme1, Cideb, Luc7l2, Hacl1, Timm8a1, Hmga2, Slc38a4, Tor1aip1, Txnip, Smad5, Fyttd1, Farsb, Naxd, Sert1, Apoa1, Atp2b1, Ndufb7, Pgap2, Alb,
Ankrd13c, Otud3, Ndufa5, Ptcd3, Ppp1ca, Tceal9, Kcna2, Ppp1r3c, Apoa2, Mtdh, Banf1, Psmb4, Eif3a, Arl8b, Echs1, S100g, Atp5f1a, Rps17, Clic2, Rfx1, Dnajb9, Tomm22, Nlgn2, Mrps5, Chst10,
Qki, Rps15, Palm2akap2, Txn1, Pacc1, Tubb4b, Psmb10, Psme2, Fetub, Cr1l, Stat3, Reep6, Csde1, Gck, Srrm2, Ptgis, Psmc1, F5, Slc25a30, Stt3b, Hrg, Mgmt, Psmd2, Vegfa, Faap24,
Rpl32, Ran, Creg1, Eif3h, Ugdh, Tsc22d4, Ddx6, As3mt, Cxxc5, Papss1, Pabir1, Spop, RGD1561181, Copz1, Carhsp1, Pfdn2, Klf6, Rpl21, Ubl3, Ybx3, Tob2, Selenoi, Psen1, Sod1, Ndufb11,
Uqcrh, Vps51, Pex19, Wdfy1, Glul, Irf2bpl, Dyrk2, Galnt2, Eef2, Bmpr2, Mrpl18, Myadm, Cldnd1, Park7, Rbbp7, Ncoa1, Jmjd1c, Gc, Rps6, Tacr1, Pkdcc, Rbp1, Mef2a, Gnmt, Decr1,
Secisbp2l, Hspa8, Akr1a1, Pts, Glod5, Nr1h4, Rps19, Zfand6, Wbp1l, Rpl39, Larp4b, Gsta3, Ibsp, SULT1C1, Ybx1, Sars1, Bckdhb, Mrpl45, Nfib, Dnpep, Cyp2c6, Snrnp200, Tgoln2, Atp6v1a, Upb1,
Tmem256, Ceacam1, Ttc13, Inmt, Cbll1, Rbis, Popdc2, Ddx24, Timm13, Lman1, Med1, Son, LOC100125365, Serpina3c, Hmgn1, Rnf128, Rps20, Dnajc3, Etfb, Tpt1, Rcor1, Zfhx4, Mif, Isg20l1, Prkar2a,
Capn15, Rpl12, Nipsnap3a, Slc40a1, Net1, Cops9, Mxd4, Orm1, Ndufs2, Paics, Tars1, Tcp1, Rpl23, Pecr, Fuca1, Ppp3ca, Zdhhc20, Plpp3, Glyatl2, Depp1, Pck1, Rps10, Prelid1, Pxmp2, Tmem205,
Mat1a, Nptxr, Hnrnpm, Desi2, Pc, Pdlim5, Ndufb5, Ints13, Serpina7, C2, Immt, Esd, Kdm5b, Nme2, Rpl35a, Pdlim1, Amfr, Rps11, Proc, Cnn3, Dusp2, Id2, Timm10, Nr0b2, Fabp1,
Adora3, Gsr, Ccnt2, Abcb10, Egfr, Hnrnpk, Inhbe, Pnrc1, Ahdc1, Rps3a, Rpl6, Churc1, Tmed9, Asxl1, Psma6, Vdac3

Down-regulated or lower (309):
Abcb11, Abcc2, Abcc6, Abhd14b, Abhd2, Abi1, Acaa1b, Acadl, Acadm, Acads, Acly, Acox1, Acox2, Acsl1, Acsl4, Adh1c, Adi1, Adtrp, Ahcy, Akr1c14, Akr1d1, Aldh3a2, Amacr, Ang, Ap2m1,
Apcs, Apoa5, Apoc1, Apoe, Arf5, Asgr1, Asic3, Aspg, Tat, Atp5f1d, Atp5mc1, Atp5mc2, Atp5mc3, Atp5pb, Atp5po, Azgp1, Baat, Babam2, Bsg, C18h18orf32, C1qbp, C1qc, C1s, C3, C4bpa,
C4bpb, C9, Camk1, Canx, Ccdc47, Cd1d1, Cd302, Cd36, Cd63, Cdc50a, Cdo1, Cebpa, Ces1c, Cfi, Cldn3, Clu, Cmpk1, Col18a1, Comt, Copb2, Cox5a, Cp, Cpb2, Cpn1, Cpq,
Crem, Crot, Csad, Csrp1, Cth, Ctsc, Cxcl12, Cyb5a, Cycs, Cyp1a2, Cyp2c11, Cyp2c22, Cyp2e1, Cyp2f4, Cyp3a23-3a1, Ddc, Dgat2, Dhtkd1, Dio1, Dmgdh, Uox, Dpyd, Dpys, Dstn, Ebp,
Eci3, Ehhadh, Eif2s1, Eif4a1, Eif5, Ephx1, Ephx2, Ethe1, Fabp7, Fads1, Fads2, Fah, Fasn, Fbp1, Fbxw5, Fcna, Fgb, Fmo3, Ftcd, Fth1, Gamt, Gckr, Gdi2, Gjb1, Gk,
Gls2, Gnpnat1, Gsta2, Gstm1, Gstt3, Hacd2, Hadhb, Hal, Hao2, Herpud1, Hoga1, Hp, Hpn, Hprt1, Hsd17b10, Hsd17b2, Hsd17b6, Hsd3b7, Hspb8, Hspe1, Iah1, Igfbp3, Il1rap, Insig2, Isoc2b,
Itih3, Ivns1abp, Khk, Pnp, Kynu, Lcat, Ldha, Ldhal1, Lmbrd1, LOC120101643, Lrp1, Maob, Map2k5, Mbl1, Mgat1, Mgat4b, Mgst1, Mpc1, Mrps23, Msmo1, Msrb1, Mst1, Mtarc1, Mtarc2, Mtch2,
Mvk, Myh9, Nap1l4, Napa, Ndfip1, Ndufb10, Nedd8, Nit2, Npm1, Nr1h3, Nsdhl, Oaf, Otc, P4hb, Pah, Pbld1, Pccb, Pdia3, Pdia4, Pdk2, Pemt, Pgap6, Pgk1, Pgrmc1, Pgrmc2,
Pigr, Plg, Plrg1, Pmpca, Pmvk, Polg2, Pon1, Pon2, Ppa1, Ppif, Ppp1cc, Ppp2r1b, Prdx1, Prdx2, Prdx4, Prg2, Prodh2, Psma1, Pttg1ip, Rab29, Rack1, Raly, Rarres2, Rbm8a, Rcbtb2,
Retsat, RGD1565157, RGD1565889, Rida, Rpl10, Rpl10a, Rpsa, RT1-Da, S100a9, Sar1b, Sc5d, Scarb1, Sccpdh, Scp2, Sdc2, Sdf2l1, Sdhb, Sdhd, Sec22b, Selenbp1, Selenof, Selenop, Selenow, Sephs2, Serp1,
Serpina10, Serpina11, Serpina3m, Serpina3n, Serpind1, Serping1, Shmt2, Sigmar1, Slc10a1, Slc19a2, Slc22a18, Slc25a10, Slc25a20, Slc25a25, Slc25a3, Slc27a2, Slc2a2, Slc37a4, Slc38a3, Slc66a2, Slc6a13, Slco1a1, Smim14, Snw1, Sparc,
Sqor, Srsf11, Srsf5, Stac3, Stap2, Suclg1, Sult1e1, Sult2a1, Swi5, Tfrc, Timm23, Tln2, Tm4sf4, Tmbim6, Tmed2, Tmem14c, Tmem176a, Tmem97, Tollip, Tprg1l, Tram1, Trir, Tsc22d1, Tspan12, Tst,
Tuba1b, Txndc12, Txndc15, Ugt2b15, Uso1, Vkorc1, Vps25, Vtn, Wfdc2

Set: Tamoxifen-2.5 mg/kg in Corn Oil-Rat-Liver-5d
